Organism: Homo sapiens
Source: Enrichr library LINCS L1000 Chem Pert
Set type: genes differentially expressed after treatment with a drug or compound
Resource: https://clue.io/

Up-regulated or higher (42):
- NRP1 (neuropilin 1)
- BICD2 (BICD cargo adaptor 2)
- ADH5 (alcohol dehydrogenase 5 (class III), chi polypeptide)
- DICER1 (dicer 1, ribonuclease III)
- TEAD3 (TEA domain transcription factor 3)
- PHC1 (polyhomeotic homolog 1)
- IFT81 (intraflagellar transport 81)
- LMX1B (LIM homeobox transcription factor 1 beta)
- ANXA2P2 (annexin A2 pseudogene 2)
- EID1 (EP300 interacting inhibitor of differentiation 1)
- NR2E3 (nuclear receptor subfamily 2 group E member 3)
- MOG (myelin oligodendrocyte glycoprotein)
- TCP11L1 (t-complex 11 like 1)
- TRPV6 (transient receptor potential cation channel subfamily V member 6)
- DBH (dopamine beta-hydroxylase)
- CBLL1 (Cbl proto-oncogene like 1)
- KRT31 (keratin 31)
- CSTA (cystatin A)
- PRR16 (proline rich 16)
- GAR1 (GAR1 ribonucleoprotein)
- FOXM1 (forkhead box M1)
- GYS1 (glycogen synthase 1)
- DPF2 (double PHD fingers 2)
- DOCK9 (dedicator of cytokinesis 9)
- ACTB (actin beta)
- HSPH1 (heat shock protein family H (Hsp110) member 1)
- GZMB (granzyme B)
- ZKSCAN4 (zinc finger with KRAB and SCAN domains 4)
- APOE (apolipoprotein E)
- OAS1 (2'-5'-oligoadenylate synthetase 1)
- INF2 (inverted formin 2)
- MELK (maternal embryonic leucine zipper kinase)
- IGHM (immunoglobulin heavy constant mu)
- XK (X-linked Kx blood group antigen, Kell and VPS13A binding protein)
- ATP2A3 (ATPase sarcoplasmic/endoplasmic reticulum Ca2+ transporting 3)
- AP3S2 (adaptor related protein complex 3 subunit sigma 2)
- CRY2 (cryptochrome circadian regulator 2)
- PTK2B (protein tyrosine kinase 2 beta)
- SPATA6 (spermatogenesis associated 6)
- KHDRBS1 (KH RNA binding domain containing, signal transduction associated 1)
- CHRNA2 (cholinergic receptor nicotinic alpha 2 subunit)
- P2RY13 (purinergic receptor P2Y13)

Down-regulated or lower (35):
ABCA6, ABHD2, APEH, ARHGAP25, ARID5B, BCR, BZW1, CACNB1, CALU, CAMK1D, CAMK1G, CCDC92, CCL5, CH25H, COL6A1, CREBL2, DHDDS, DNPH1, DSCR4, FKBP1A, HKDC1, HTR5A, IL13RA1, IL21R, KLHL21,
KNOP1, LOX, NALF2, NIPSNAP1, PGRMC1, PLXND1, TERF2IP, ZSCAN12, ZSCAN16, ZYX

Gene list: CPC020 HA1E 6H-mefloquine-10.0
